Organism: Homo sapiens
Source: Harmonizome dataset Tahoe Therapeutics Tahoe 100M Perturbation Atlas
Set type: drug perturbation
Association: gene-drug perturbation associations by differential expression of gene following drug perturbation
Measurement: gene expression by RNA-seq

Increased expression (100):
PDE4D, MT2A, FAM107B, PM20D1, PLOD2, SOD2, WWOX, HIVEP2, TM4SF1, FTH1, HNRNPA2B1, HSPA8, PITPNC1, ASPH, FOS, RICTOR, TFPI2, UBASH3B, ARID1B, EEF1A1, MGAT5, TBC1D8, HSP90AB1, FNDC3B, MACF1,
MCL1, CYP24A1, CRIM1, SMOC1, PDE10A, ARHGAP26, HSP90B1, ARIH1, GBE1, BMP6, LDHA, EXOC6B, SVIL, APLP2, VPS13B, DOCK5, ATXN1, KYNU, ATP11A, PARD3B, RFX3, LGALS12, CSGALNACT1, SEMA3C, CEMIP,
NRG1, GPHN, DIP2C, MYOF, MKLN1, WAC, AGAP1, FOSB, SMAD2, NCKAP1, PCBP2, RPL7, RPLP0, RPL19, RPL23, AHR, RERE, EDIL3, SFTPA2, CANX, RPS4Y1, SPTBN1, UBR3, RPL30, ARHGEF12,
PRKCE, BNIP3L, PRKN, YAP1, ITGB1, MAML3, NFKBIA, SFPQ, NEDD4, NCOA2, SMAD3, BPNT2, NR4A2, PRKD1, ZSWIM6, RPS18, ZFAND3, EIF1, KIAA0319, GLIS3, PHIP, SDCBP, CXCL2, SERINC1, MOK

Decreased expression (100):
ACTG1, IGF2, TMSB10, AKAP12, VIM, TPM4, ROBO2, PYGL, FTL, ACTN1, FGB, BICC1, POTEF, EGR1, IGFBP4, SYNE2, RBM25, PLS3, DGKD, MAP1B, CMIP, MTHFD1L, MAP3K20, PTMA, DST,
NPC1, CYP1B1, SOX4, NEDD4L, OSMR, AK1, COPA, SEMA3A, KLF7, IGFBP3, EGFR, TMEM87A, GNB1, FLNB, PABPC1, PFN1, PKM, CAP1, HSPB1, CCNL1, STAT3, TPM1, VCL, FBXO11, HDAC9,
SLC35F3, PRR16, CALD1, CAVIN1, SETD5, STRN3, LIMA1, BABAM2, SRRM2, WDR43, MAP4, FMNL2, LMNA, FERMT2, RAB7A, KLF6, PTPN12, THBS1, ZNF644, SCD, GRAMD1B, RHOA, KTN1, CNRIP1, TCF25,
HNRNPD, NPEPPS, WASF2, IER3, BRD4, KCNQ5, ANKRD11, CTNND1, LAMC2, P3H2, KMT2E, THSD4, MYL12A, AP1G1, ECT2, PTPN14, MGLL, KLC1, YME1L1, KCNMA1, INHBA, HMGA1, AFF4, TAGLN2, ZNF804A

Gene set: Alpelisib_NCI-H2030
Alpelisib perturbation in NCI-H2030 cell line (Tahoe Therapeutics)
